# Nitrosoethylmethylamine

Organism: Homo sapiens
Source: Enrichr library LINCS L1000 Chem Pert Consensus Sigs
Set type: genes differentially expressed after treatment with a drug or compound
Resource: https://maayanlab.cloud/sigcom-lincs/#/Download

Up-regulated or higher (246):
ANKRD11, UBA1, POLR1D, GOLGA8A, IKZF1, TPTE, IGSF3, PEX11A, IGFBP4, EIF5B, AKAP13, DLX2, PDIA6, ISG20, MRPL42, ASS1, JMJD6, NTS, CFD, VAT1, TBC1D9, RFX5, IGFBP5, NT5DC2, TOP2B,
FAM50A, CD9, SRPX, CIAO3, SERPINE2, HSP90B1, UFSP2, TXNDC9, NETO2, RBMS1, SCGB2A2, CHI3L2, EXT2, MAPKAPK2, RAP2C, GPC3, SELP, NDRG1, GPRC5A, HILPDA, SCUBE2, PCCB, ZBTB1, WNT4, ENO2,
LAMB1, NRCAM, EGLN1, TCL1A, AGO2, CCNF, DNM1L, CDK8, PLEKHJ1, FBXO11, DRAP1, MZT2A, PENK, MGP, ETNK1, SHC1, TMEM243, MAPKAPK5, PTTG1, SFRP1, LRRFIP1, SOSTDC1, LAMC1, TIMM22, INPP4B,
NRN1, DIO2, IGFBP2, ST6GALNAC2, CENPE, FZD5, C2CD5, ZNF281, SYCP2, MAGEA11, DIO1, CHD7, PDGFC, VLDLR, SLC35D1, UPF2, BUB1, KRT20, KCNJ16, TMEM50B, MAGEA1, IGF2BP3, ADCY9, ROBO1, SERPING1,
EPHA3, FKBP1A, MEP1A, PLCB1, RBM10, MAGEA12, VEGFA, NAA15, TBC1D4, SFTPD, ISLR, CXCL14, GNAS, CRKL, TNNC1, EFNA1, PLPP1, WIF1, HSPA13, GPNMB, CACNA1D, SYNM, ZNF638, MAOA, PAX5,
CDC20, ZFP36L2, MX1, RCAN1, UBE3B, TRPM4, TIAM1, NSDHL, NME4, GSTM3, CNR1, HERC5, MALL, ZBTB16, TMEM135, FNDC3B, KLF11, ZHX2, NRIP1, PSPC1, PCLO, MAGEA3, CARMIL1, HHEX, PKIA,
APOD, DLD, DIRAS3, PODXL, ZNF654, NCAM1, FXYD3, NDNF, ERAP2, CKAP2, CLCA2, SPEN, CHN1, PPARG, FGFR4, PRKAR2B, DNAJB9, CAMK2N1, UNC13B, CAV1, STC1, CKB, PITX2, RNF128, ERGIC2,
HMGB2, ABCC5, PLTP, PRSS21, SCML2, UBXN7, BRD4, HOXC6, UPF3B, ACSL3, MAP4K4, LAMP3, LMO3, GBP2, NUDT9, ABAT, BMP2, HOXC10, ISG15, CD163, PCDH9, JADE1, TRIM14, NELL2, TNNT1,
UBE2G2, CLIC3, LPL, SNAP29, MAGEA6, MS4A3, THBS4, GPD1L, LAP3, CSRP1, CYP4B1, SCD, ORC1, ABCA3, YME1L1, FAM162A, ZBTB35, FABP1, TATDN2, WWC3, AUTS2, CLK4, IRS1, RBM34, HIRA,
MGAT4A, TFF1, HAPLN1, KIF20A, CXCL13, RELB, TBC1D1, PCSK5, SLC24A3, ADCY1, FABP4, BACH2, SMARCA5, PUS7, HSD17B11, DPT, ACTC1, TPM2, PRAME, SERPINA3, TGFBR3

Down-regulated or lower (248):
ADAM28, ADGRG2, ADI1, ADIRF, ADO, AHNAK2, AHR, ALCAM, ALDH2, ALOX5, AMPD3, ANXA5, AOC1, AP1S2, AQP9, ARG1, ARMCX1, ASCL1, ATF3, ATP8B1, AZGP1, BBOX1, BCL2A1, BEX4, CANT1,
CASP1, CASP7, CASP8, CCK, CCN3, CCR5, CD300A, CD320, CD86, CDH6, CEBPB, CHI3L1, CHST2, CLDN10, CLEC4A, CLEC7A, CLU, COX7A1, CP, CSTA, CTNND1, CX3CR1, CYBA, CYBB, CYCS,
DAPK1, DDX42, DEPP1, DIPK1A, DNAJA3, DPP4, DSE, DUSP10, EGR2, EGR3, EIF1AY, EIF5, EIF5A, ENC1, ENPP4, EPHB6, ERAP1, EXPH5, F3, FAM171A1, FCN1, FGL2, FGR, FOXC1, FPR1,
FRZB, FTH1, G0S2, GABARAPL1, GABRP, GATM, GCA, GIMAP4, GIMAP6, GJB1, GMPR, GNA15, GPATCH8, GPX1, GPX3, GUCY1A1, GUCY1B1, HAMP, HBB, HBD, HLA-DMB, HLA-DPA1, HLA-DQA1, HLA-DQB1, HLA-DRB1,
HOPX, HOXB2, HP, HSD11B1, HSPA1A, HSPA8, HSPB8, HTRA1, ID4, IER3, IFI6, IFNAR2, IL18, ITGAM, ITGB1BP1, JAG1, JCHAIN, KAZN, KCNE4, KCNN4, KCTD14, KDELR3, KDM5D, KIF1A, KLF2,
KLK7, KRT1, KYNU, LAMP2, LCN2, LGALS1, LGALS2, LGALS3, LGALS3BP, LGR5, LPAR6, LST1, LXN, LY75, LY86, LYPLA1, LZTS3, MAGEH1, MAL, MAMLD1, MCOLN1, MMP7, MNDA, MSMB, MUC16,
MUC5AC, MUC5B, MYO1F, NCF2, NDRG2, NME5, OGFRL1, OLR1, OPN3, OSBPL3, OXR1, P2RY13, P4HTM, PDGFD, PDGFRA, PDGFRB, PDZK1IP1, PEA15, PERP, PHLDA2, PHTF2, PI3, PLAC8, PLAU, PLBD1,
PLLP, PLPP2, PLXNC1, PPIF, PPM1B, PPM1H, PPOX, PRF1, PROM1, PRUNE2, PSMD4, PTGDS, PTGS1, PTN, PTPRN2, RAB3B, RAP2A, RAPGEF5, RARRES2, RCAN2, RCBTB2, REC8, RIN3, RNF167, S100A2,
S100A8, S100A9, SARAF, SELL, SERPINA1, SERPINB1, SERPINB5, SF3B5, SGMS1, SHB, SLC44A4, SNCAIP, SOX9, SPINK2, SPP1, SRC, SST, STEAP1, STX1A, SUPV3L1, SYNJ2, TACSTD2, TBXAS1, THBS1, TJP2,
TLR1, TLR4, TMC5, TMEM176A, TMEM176B, TNFSF13, TPPP3, TSC22D1, TSPAN15, TSPAN8, TSPO, TTYH1, TUBA1A, TUBA4A, TUBB2A, TYRP1, UCHL1, UPP1, VNN1, WFDC2, WNT5B, ZBTB20, ZNF432
